Set: MGS1157 Murine PPARalphaKO age9to12wk heart oral dose fatty acid trilinolein v control GSE30495
Species: Mus musculus
Database: Enrichr library SysMyo Muscle Gene Sets
Study: GSE30495
Set type: genes differentially expressed in disease samples or models against controls
Resource: http://sys-myo.rhcloud.com/

Up-regulated or higher (166):
1700088E04Rik, 4930481A15Rik, Abcg2, Adh1, Ahsg, AI607873, AIM1, Aldh1a1, Aqp1, Arhgap20, Arid5a, Arrdc3, Art3, Art5, Atosa, Atp8a1, BC005537, Bcl9, Ca11, Ca4, Ccdc71l, Ccl6, Ccng2, Ccrl2, Cd163,
Cebpb, Chac1, Chd6, Cited2, Cldn15, Crbn, Crebrf, Cry1, Ctla2b, Cyp26b1, Cyp27a1, Dgat2, Edn3, Ednra, Hlf, Etfbkmt, Fam72a, Fbxo32, Fcgr3, Fdft1, Fgfr3, Fibin, Fkbp5, Flt1, Flvcr2,
Fmo2, Foxo3, Gabarapl1, Galnt15, Gcc2, Gclm, Gcnt2, Glul, Gm11827, Gm19439, Gnmt, Gpihbp1, Gsta3, Hbp1, Hcn1, Herpud1, Hif3a, Hmox1, Hsd17b11, Hycc2, Ifitm1, Ifngr1, Ifrd1, Iigp1, Il33,
Ing1, Itm2b, Khnyn, Klf15, Lifr, Lipa, Lmod2, Lonrf1, Lrch1, Lrg1, Lrrc52, Lyve1, Man2a1, Map3k6, Mapk1ip1, Mbd1, Mcf2l, Mllt3, Msc, Mt1, Mt2, Mtmr10, Mtmr14, Mylip, N4bp2l1,
Nampt, Noct, Pde2a, Pde7a, Pdk4, Pik3ip1, Pik3r1, Pkp2, Plin4, Plscr2, Pnpla7, Rbp7, Pparg, Ppip5k2, Ramp2, Rasal2, Rasd1, Rbl2, Rhobtb3, Rnf103, Selenbp1, Sema3g, Serpini1, Sesn1, Setdb2,
Sgo2a, Sik3, Slc10a6, Slc2a1, Slc31a2, Slc43a3, Slc46a3, Slco2b1, Smg1, Snhg12, Snhg6, Snrk, Xdh, Spock2, Sugp1, Sult1a1, Susd6, Tango2, Tbrg1, Tbx5, Tcap, Tcn2, Tecrl, Timp3, Tmcc3,
Tmco6, Tmem106b, Tmem140, Tmem41a, Tmem50a, Tmtc1, Tnik, Trp53inp1, Txnip, Ubc, Ubr2, Wdr45, Wee1, Ypel3, Zbtb16, Zmat1
